camptothecin
Homo sapiens, Harmonizome dataset LINCS L1000 CMAP Chemical Perturbation Consensus Signatures

A pyranoindolizinoquinoline that has formula C20H16N2O4. (Chemical Entities of Biological Interest Ontology, CHEBI_27656)

Set type: small molecule perturbation
Association: gene-small molecule associations by differential expression of gene following small molecule perturbation
Measurement: gene expression by L1000 assay

Increased expression (1):
PMAIP1
